Organism: Rattus norvegicus
Source: Enrichr library DrugMatrix
Set type: genes differentially expressed in rat or human cells and tissues after a compound
Resource: https://ntp.niehs.nih.gov/drugmatrix/

Up-regulated or higher (304):
Abcd3, Acaa1b, Acaa2, Acadl, Acadm, Acadvl, Acat1, Acbd6, Acox1, Acsl1, Acsl3, Acsl4, Acta2, Adh1c, Adh4, Adh7, Adora3, Adtrp, Afg3l2, Aifm1, Aig1, Alb, Aldh3a2, Apeh, Aqp7,
Arf5, Atad3a, Atp5f1d, Atp5mc2, Atp5mc3, Bach1, Bri3, Bsg, Btf3, Bzw1, C17h6orf62-ps1, C1qbp, Cacna2d3, Cct5, Cd36, Cdip1, Cdv3l1, Cfl1, Chkb, Chpt1, Cidea, Cisd1, Clpx, Clu, Cmbl,
Cmtm8, Coa5, Comtd1, Coq3, Coq7, Cox5a, Cpne3, Cpt1a, Cpt1b, Cpt2, Cr1l, Crat, Crb3, Creg1, Crot, Csad, Ctsd, Cycs, Cyp17a1, Cyp2c22, Cyp3a23-3a1, Cyp7a1, Ddx6, Decr1, Dhdds,
Dnaja2, Dsp, Dstn, Dynll2, Eci3, Eef1b2, Eef1g, Ehhadh, Eif2s1, Eif2s2, Eif3g, Eif3h, Eif4a1, Eif4ebp1, Elovl6, Emc6, Enc1, Epcam, Ephx1, Ephx2, Etf1, Etfb, Fabp1, Fabp7, Fads1,
Fads2, Fcgrt, Fmo5, Fth1, Gadd45a, Gars1, Glod5, Glul, Grpel1, Gstm1, Gstt3, Gtf2b, Guk1, Hacd2, Hacl1, Hadh, Hadhb, Hectd1, Herpud1, Hmga2, Hmgcr, Hmgn1, Hmox1, Hnrnpa1, Hnrnpk,
Hnrnpm, Hsd17b12, Hsd17b6, Hspa8, Hspb8, Hspe1, Immt, Ipo7, Itpa, Jagn1, Kgd4, Klf9, Kti12, Lactb2, Lamp1, Ldha, Ldhal1, LOC120102456, LOC364802, LOC685548, Lrpprc, Lyplal1, Mcrip2, Mdh2, Me1,
Mgll, Micos10, Mlycd, Mrfap1, Mrpl17, Mrpl30, Mrps12, Mrps18b, Mtarc1, Mtarc2, Mterf4, Myadm, Nap1l1, Napa, Ncln, Ndufa3, Ndufb10, Ndufb11, Ndufs2, Ndufs7, Nedd4, Nedd8, Nifk, Nit1, Nlgn2,
Nme2, Npm1, Ntmt1, Nudt7, Nupr1, Paics, Pcbp1, Pdk4, Pdlim1, Pecr, Pex11a, Pex19, Pgam1, Pgrmc2, Phb2, Pkp2, Plin3, Pmpca, Pnpla2, Popdc2, Ppcs, Ppfibp1, Ppp2ca, Ppp2r1b, Prdx1,
Prelid1, Psma1, Psma4, Psma6, Psmb7, Psmc2, Psmc4, Psmc5, Psmd2, Psmd3, Psmd4, Ptpa, Pts, Pxmp4, Rack1, Rad23b, Rbbp7, Rbpms2, Reep6, Retsat, Rexo2, RGD1561181, RGD1563521, RGD1565157, Rheb,
Rnf10, Rnps1, Rpl10a, Rpl12, Rpl29, Rpl32, Rpl6, Rps15, Rps17, Rps19, Rps3a, Rps6, Rps8, Rpsa, Rraga, Samm50, Sar1b, Sdhb, Sdhd, Sec11a, Sf3b2, Slc16a1, Slc22a18, Slc25a20, Slc25a3,
Slc25a30, Slc27a2, Slc38a4, Slc3a2, Slc4a4, Snw1, Snx3, Snx5, Sod1, Sorbs1, Sptbn1, Srm, Stmn1, Stradb, Suclg1, SULT1C1, Sumo3, Tcp1, Tfam, Thada, Thnsl2, Timcc, Timm10b, Timm17a, Timm23,
Tm4sf4, Tmbim6, Tmem147, Tmem14c, Tmt1a, Tnfrsf12a, Tomm22, Tprg1l, Tpt1, Trappc1, Trim28, Tubb4b, Txn1, Ube2b, Ube2z, Ucp2, UGT1A6, Uqcrc2, Urah, Usp5, Vdac2, Vdac3, Vnn1, Wdr45, Wdr83os,
Ybx1, Zc3h15-ps3, Zfp354a, Zwint

Down-regulated or lower (296):
Ctsc, Ugdh, Zfand6, Shmt2, Pigr, Cp, Hao2, Serpina3n, Nherf1, Pnrc1, Mrpl41, Tacr1, Sult1a1, Serpina10, Tmed7, Eef2, Haao, Ppp1r3c, Asgr2, Kdelr2, Alcam, Selenof, Slc37a4, Alad, Smad5,
Urod, Osgin1, Srd5a1, F10, Acox2, Map2k5, Cpb2, Igfbp3, Nlrp6, Cmpk1, Lcat, Rnase4, Cox7b, Nit2, Prkd3, Tbca, Pon1, Cxcl12, Pdia4, Manf, Scp2, Mst1, Wbp1l, C18h18orf32, Snrnp25,
Gnmt, Dpys, Gls2, P4hb, Gk, Cyp4f6, Erlin1, Baat, Sigmar1, Prdx4, Prph, LOC100910973, Mgst1, Gbe1, Khk, Cdo1, Pck1, Serping1, C4bpb, Apcs, Dpp4, Cth, Cd14, Maob, Rbp1,
Cyp1a2, Zfp36l1, Ca5a, Apoa5, Cops9, Slc25a25, Enpp1, Ibsp, Atp5mc1, Orm1, Slc38a3, Bkgd, Slc66a2, C1qc, Glyatl2, Nr1h4, Lipc, Mpc1, Rcbtb2, Ca3, Tsku, Pdia3, Dnase1l3, Smim14, Tmem256,
Apoa1, Slc22a1, Aadac, Fbp1, Avpr1a, Lman1, Gsta2, Npc2, Slc10a1, Cdh1, Fgb, Cfi, Mrps35, Pklr, Cdc50a, Hp, Txndc15, Acp2, Cbs, Pemt, Otc, Gne, Htra1, Hspa5, Slc39a8,
Rps10, Rcl1, Marchf6, Azgp1, Yipf1, Ces1e, Vegfa, Upb1, Lrp1, Tmed9, Dcxr, Fkbp11, Nrep, Mgat4b, Gucy1b2, Hal, Havcr1, Spp2, Rida, Psmb10, Mif, Selenbp1, Isca2, Prodh2, Klkb1,
Abca8a, Pah, Ndufa5, Use1, Nfe2l2, CES5, Ahcy, Selenop, Apoa2, Plg, Sparc, Ivd, Ugp2, Cyp51, C4bpa, Inpp5d, Pgap6, C1qb, Cpq, Tyrobp, Tspan12, Ccdc126, Pgrmc1, Nipsnap1, Fetub,
Ier2, Serpina3m, Bola1, Gckr, C9, Mat1a, Rnls, Papss2, Atp5f1a, Fcna, C3, Amacr, Notch2, Rab38, A2m, Rpl10, Aspg, Cpn1, Cd302, RT1-Da, Slco2b1, Cd74, Pdia5, Insig2, Abcc2,
C1qa, Cyp3a18, Apoc1, Rarres2, Gc, Dpyd, Serpina3c, Sdc2, Apoe, RGD1565889, Prodh1, Comt, Aif1, Cyp2a2, Canx, Dmgdh, Acy1, Id3, Cyp2e1, Itih3, Dio1, Fmo1, Selenow, Vtn, Rbis,
Pyroxd2, Tsc22d1, Cideb, St3gal6, G6pc1, Hrg, Tram1, Gcgr, Tst, Csrp1, Icam1, Nudt4, Akr1c14, Ppa1, Dhtkd1, Stac3, Cyp2c11, LOC120101643, Sult2a1, Pnp, Dgat2, Sccpdh, Carhsp1, Ang, Ddc,
Nt5e, Ssr3, Abat, Ethe1, Sephs2, Arap1, Abcb11, C1s, Fahd2a, Plpp3, Atf3, Serpind1, Enpep, Kat2b, Ugt2b15, Oaf, Vkorc1, G0s2, Kmo, Serpina11, Cyb5a, Kank1, Reln, Slc2a2, Mpst,
Fasn, Dab2ip, Arhgef19, Abcc6, Gamt, Serp1, Ccl6, Cyp2c6, Pxmp2, Sdf2l1, Ftcd, Slco1a1, Acss2, Cyp2f4, Slc19a2, Rab29, HSD3B, Asgr1, Uox, Tmem176a, Itih4

Set: Nafenopin-338 mg/kg in Corn Oil-Rat-Liver-3d
